# linc1388 experiment 90 (part 1 of 2)

Organism: Mus musculus
Source: LncRNA2Target, expression changes after lncRNA knockdown or overexpression

Genes that go up (3033):
0610042G04Rik, 1110003F10Rik, 1110046J04Rik, 1500004A13Rik, 1500010C09Rik, 1500026H17Rik, 1600014C23Rik, 1600027J07Rik, 1700001F09Rik, 1700003F12Rik, 1700003G18Rik, 1700008P02Rik, 1700010B13Rik, 1700010I14Rik, 1700012A03Rik, 1700012B07Rik, 1700013G24Rik, 1700013H16Rik, 1700014D06Rik, 1700016B15Rik, 1700016G22Rik, 1700018B24Rik, 1700019A02Rik, 1700019M22Rik, 1700020A23Rik,
1700022A21Rik, 1700022E09Rik, 1700024J04Rik, 1700034E13Rik, 1700047E10Rik, 1700048O20Rik, 1700049E17Rik1, 1700061I17Rik, 1700080G18Rik, 1700088E04Rik, 1700092E16Rik, 1700105P06Rik, 1700113H08Rik, 1700120K04Rik, 1700121L16Rik, 1700125G22Rik, 1700129C05Rik, 1810009N02Rik, 1810010H24Rik, 1810019N24Rik, 1810027L02Rik, 1810062G17Rik, 2010110K18Rik, 2010308F09Rik, 2200002D01Rik,
2210016H18Rik, 2210409D07Rik, 2300002M23Rik, 2310001K24Rik, 2310007H11Rik, 2310067E19Rik, 2310079G19Rik, 2410024N13Rik, 2410039M03Rik, 2510039O18Rik, 2600006K01Rik, 2810428J06Rik, 2810474C18Rik, 2900006A17Rik, 2900016J10Rik, 2900064F13Rik, 3110021A11Rik, 3110049I03Rik, 3300002I08Rik, 4631423B10Rik, 4633401B06Rik, 4732419C18Rik, 4833414E09Rik, 4833422M21Rik, 4833444G19Rik,
4921515G04Rik, 4921527H02Rik, 4930401C15Rik, 4930402K13Rik, 4930405A10Rik, 4930407I10Rik, 4930408K08Rik, 4930433N12Rik, 4930447A16Rik, 4930448F12Rik, 4930452L12Rik, 4930453L07Rik, 4930465K12Rik, 4930470F04Rik, 4930474M22Rik, 4930474N05Rik, 4930483J18Rik, 4930485G23Rik, 4930500F04Rik, 4930503E14Rik, 4930511A02Rik, 4930512B01Rik, 4930513O06Rik, 4930518J21Rik, 4930519F16Rik,
4930522H14Rik, 4930539N22Rik, 4930550C14Rik, 4930557B21Rik, 4930562F07Rik, 4930563E22Rik, 4930570B17Rik, 4930579K19Rik, 4930581F22Rik, 4930583I09Rik, 4930590J08Rik, 4930595L18Rik, 4931402G19Rik, 4931407E12Rik, 4932429P19Rik, 4933402J07Rik, 4933402J10Rik, 4933405L10Rik, 4933406P04Rik, 4933411K16Rik, 4933413I22Rik, 4933427E11Rik, 4933428M09Rik, 4933436I01Rik, 4933439C10Rik,
4933440N22Rik, 5033423K11Rik, 5330411O13Rik, 5330430B06Rik, 5330431K02Rik, 5430401H09Rik, 5430434G16Rik, 5430439C14Rik, 5430440P10Rik, 5530401A14Rik, 5730453C05Rik, 5730510P18Rik, 5730575I04Rik, 5830405M20Rik, 5830428M24Rik, 5830453K13Rik, 5830468F06Rik, 5830490A04Rik, 5930427J20Rik, 6030487A22Rik, 6330407A03Rik, 6430548M08Rik, 6530406A20Rik, 6720422M22Rik, 6720462K09Rik,
6820402A03Rik, 6820402I19Rik, 7530428D23Rik, 8030450B20Rik, 8030498B09Rik, 8430432A02Rik, 9030405F24Rik, 9130002K18Rik, 9130004C02Rik, 9230116L04Rik, 9330151L19Rik, 9330159N22Rik, 9330184L24Rik, 9430018C23Rik, 9430034F23Rik, 9430047G12Rik, 9430099H24Rik, 9530002B09Rik, 9530036O11Rik, 9530039L23Rik, 9530059O14Rik, 9530068E07Rik, 9630003H22Rik, 9630010G10Rik, 9630030I15Rik,
9630033C03Rik, 9930024M15Rik, A030005K14Rik, A030012G06Rik, A030014E15Rik, A130019P10Rik, A130022F02Rik, A130042O14Rik, A230059G12Rik, A230065N10Rik, A230070E04Rik, A230072E10Rik, A230092J17Rik, A230107O07Rik, A330106F07Rik, A430106A03Rik, A4gnt, A730008H23Rik, A730054J21Rik, A730056A06Rik, A730094K22Rik, A830018L16Rik, A930010G16Rik, Aanat, Abca12,
Abca5, Abca8b, Abca9, Abcb5, Abcb6, Abcc3, Abcd2, Abcg3, Abcg5, Abhd14b, Abhd15, Abhd16a, Abhd18, Abhd3, Abhd8, Abi3, Abi3bp, Abl2, Abraxas1, Abtb1, Abtb3, Acaa1b, Acan, Acat2, Acat3,
Ackr3, Ackr4, Ackr5, Acod1, Acot11, Acot3, Acot6, Acot7, Acox2, Acp3, Acr, Acsf2, Acsm5, Actbl2, Actl11, Actl6b, Actr8, Actrt3, Acvr2a, Adam10, Adam11, Adam12, Adam1a, Adam26a, Adam6b,
Adamts10, Adamts12, Adamts4, Adamts8, Adamtsl2, Adamtsl3, Adamtsl5, Adat1, Adcy10, Adcy2, Adcy4, Adcy8, Adcyap1r1, Add2, Adgre1, Adgrg3, Adgrl3, Adh1, Adh6-ps1, Adh6a, Adh7, Adhfe1, Adipoq, Adora1, Adprhl1,
Adra1a, AF366264, Aff3, Afp, Agap2, Ago3, Agpat2, Agr2, Agr3, Agtr1a, Ahsa2, Aif1, Aim2, Ak8, Akap4, Akap5, Akap6, Akp3, Akr1c12, Akr1c19, Akr1c21, Akr1cl, Akr7a5, Aldh1l2, Aldh8a1,
Alg1, Alkal1, Alkal2, Allc, Alox12e, Alox8, Alpk2, Alppl2, Alx1, Alx3, Alx4, Alyreffm1, Ambn, Ambp, Amer2, Amh, Amigo2, Amigo3, Amy1, Amy2a5, Anapc15, Ang3, Ang4, Angpt1, Angptl7,
Angptl8, Ank2, Ankmy1, Ankrd23, Ankrd33, Ankrd33b, Ankrd44, Ankrd48, Ankrd50, Ankrd52, Ankrd55, Ankrd61, Ano1, Ano3, Ano4, Antkmt, Antxrl, Anxa2, Anxa4, Anxa9, Aoc1, Aoc3, Aox3, Ap5z1, Apba2,
Apbb1ip, Apc2, Apcs, Apoa5, Apob, Apoc2, Apol10b, Apol7c, Apom, Aqp7, Aqp9, Ar, Arap1, Arfgef3, Arg1, Arhgap10, Arhgap15, Arhgap25, Arhgap30, Arhgap33, Arhgap45, Arhgef10, Arhgef16, Arhgef19, Arhgef37,
Arid2, Armc3, Armc7, Arpin, Arr3, Arrdc5, Arsb, Arsg, Art2b, Art5, Artn, Arx, Asb11, Asb14, Asb16, Asb5, Ascl1, Ascl2, Asgr1, Asgr2, Ash1l, Asic2, Asic4, Aspa, Aspn,
Asprv1, Astl, Astn2, Atad3aos, Atad5, Atcay, Atf7, Atg101, Atg4d, Atoh1, Atoh7, Atoh8, Atosa, Atp11c, Atp2a1, Atp2b2, Atp2c2, Atp4a, Atp6v0e2, Atp6v1e2, Atp8a2, Atp8b1, Atp8b5, Atrx, Atxn1,
Atxn7, Atxn7l1, AU021092, AU022855, Aurkaip1, Avpr1a, AW112010, AW552889, Awat2, B130006D01Rik, B130016D09Rik, B3gnt3, B630019K06Rik, B930069K15Rik, B9d2, Baalc, Bace2, Bag5, Baiap2l1, Baiap3, Barhl2, Barx1, BB085087, Bbof1, BC017158,
BC022960, BC051019, Bckdha, Bcl11a, Bcl11b, Bcl2a1b, Bcl2l14, Bcl2l15, Bcl7c, Bdkrb2, Bean1, Bfsp1, Bfsp2, Bhlhe41, Bhmt, Bik, Bmi1, Bmp10, Bmp2, Bmp5, Bmp8a, Bnip5, Borcs5, Bpi, Bpifa3,
Bpifa5, Bpifb1, Brinp1, Brme1, Brsk2, Brwd3, Bsn, Bsnd, Bspry, Bst1, Btbd16, Btg4, C030009O12Rik, C030011G24Rik, C030014L02, C030015A19Rik, C030040A22Rik, C030046M01Rik, C130057N11Rik, C130074G19Rik, C130081A10Rik, C1qa, C1qb, C1qc, C1ql1,
C1qtnf12, C1qtnf3, C1qtnf7, C1rb, C1s1, C2cd2l, C2cd4b, C3ar1, C4a, C4b, C4bp-ps1, C530005A16Rik, C530036F05Rik, C5ar1, C5ar2, C630043F03Rik, C87414, C8b, Ca5a, Cabp5, Cabs1, Cacna1b, Cacna1c, Cacna1d, Cacna2d3,
Cacnb2, Cacnb3, Cacnb4, Cacng1, Cacng8, Cadm3, Cadm4, Cadps, Cahm, Calca, Calcoco1, Calhm2, Calhm4, Calr3, Caly, Camk1, Cap2, Capn10, Capn15, Capn5, Capns2, Capstert, Capza3, Card11, Card14,
Casp1, Casp6, Casz1, Catsperg1, Cbfa2t3, Cbl, Cbln3, Cbx4, Cc2d1a, Ccbe1, Ccdc175, Ccdc184, Ccdc33, Ccdc38, Ccdc54, Ccdc70, Ccdc71, Ccdc7b, Ccdc80, Ccdc89, Ccer1, Ccl17, Ccl20, Ccl24, Ccl3,
Ccl4, Ccl6, Ccl9, Ccm2, Ccn5, Ccnk, Ccrl2, Cd14, Cd164l2, Cd177, Cd1d2, Cd200r3, Cd247, Cd300c2, Cd300lf, Cd36, Cd3g, Cd4, Cd47, Cd52, Cd53, Cd72, Cd74, Cd80, Cd86,
Cd8b1, Cd93, Cd99, Cdh10, Cdh16, Cdh19, Cdh20, Cdh5, Cdh6, Cdh7, Cdh8, Cdhr4, Cdk5, Cdkl1, Cdkn3, Cdo1, Cdx1, Ceacam12, Ceacam18, Ceacam19, Ceacam2, Ceacam20, Ceacam5, Cebpa, Celsr2,
Cep128, Cep170, Cep295nl, Cep83os, Cep85l, Ces2c, Cetn4, Cfap107, Cfap141, Cfap157, Cfap161, Cfap184, Cfap52, Cfap61, Cfap69, Cfap70, Cfap91, Cga, Cgas, Ch25h, Chadl, Chct1, Chd5, Chdh, Chgb,
Chia1, Chil6, Chit1, Chmp7, Chrd, Chrm3, Chrm4, Chrm5, Chrna10, Chrna2, Chrna3, Chrnb1, Chrng, Chst11, Chst15, Chst2, Chst4, Chst5, Ciao3, Ciapin1, Cib3, Cimap2, Cimip1, Cimip2b, Ckmt2,
Clca2, Clcf1, Clcn6, Clcnkb, Cldn14, Cldn17, Cldn18, Cldn34b2, Cldn5, Clec11a, Clec14a, Clec1b, Clec2d, Clec2i, Clec2l, Clec4a2, Clec4d, Clec4e, Clec7a, Clic3, Clic5, Clmn, Clpb, Clps, Clstn2,
Clvs2, Cmah, Cmbl, Cmklr2, Cnga2, Cngb1, Cnih1, Cnot6l, Cnppd1, Cnr2, Cntn6, Coch, Col10a1, Col11a1, Col11a2, Col13a1, Col14a1, Col15a1, Col19a1, Col22a1, Col4a5, Col9a1, Commd7, Cope, Copz2,
Corin, Coro6, Cox6a2, Cpa6, Cpb2, Cpeb2, Cplane2, Cplx3, Cpm, Cpne6, Cpne7, Cpxm2, Crabp2, Cracd, Creb3l2, Creb5, Crebrf, Creg2, Crispld1, Crispld2, Crls1, Crnde, Cry2, Cryaa, Crybb2,
Cryga, Crygc, Crygd, Csdc2, Csf2rb2, Csf3r, Csmd1, Csrnp2, Cst7, Cst9, Csta1, Csta2, Ctdsp1, Ctdspl2, Ctla2a, Ctla2b, Ctnnd2, Ctrc, Ctse, Ctss, Cttnbp2, Cuedc2, Cux2, Cx3cl1, Cxadr,
Cxcl1, Cxcr2, Cxcr6, Cybb, Cyp1a1, Cyp27b1, Cyp2a12, Cyp2a4, Cyp2b13, Cyp2b19, Cyp2b23, Cyp2b9, Cyp2c23, Cyp2c40, Cyp2c55, Cyp2d34, Cyp2d9, Cyp2f2, Cyp2j11, Cyp2j9, Cyp2r1, Cyp2s1, Cyp3a13, Cyp46a1, Cyp4a10,
Cyp4a12b, Cyp4a14, Cyp4b1, Cyp4f13, Cyp4f15, Cyp4f16, Cyp4f18, Cypt3, Cyria, Cys1, Cysltr1, Cysltr2, Cysrt1, Cytip, D030025P21Rik, D030028A08Rik, D030034A15Rik, D030074K08Rik, D130095D21Rik, D17H6S53E, D230038C21, D2hgdh, D430006K04, D430041D05Rik, D5Ertd579e,
D630045J12Rik, D730050B12Rik, Dach2, Dact1, Dbh, Dbil5, Dcaf10, Dcaf6, Dcc, Dcp1b, Dctn4, Dcun1d3, Dcx, Ddo, Ddrgk1, Defa-rs12, Defa31, Defb11, Defb13, Defb22, Defb41, Defb5, Defb6, Degs2, Dele1,
Dennd1a, Dennd2b, Dennd5b, Derl3, Dffa, Dgkg, Dhdh, Dhrs3, Dhrs9, Dhrsx, Dimt1, Dio2, Dipk1b, Disc1, Disp1, Disp3, Dkk2, Dkk4, Dlc1, Dlg2, Dll1, Dlx5, Dmkn, Dmrta2, Dnaaf11,
Dnaaf6, Dnah10, Dnah17, Dnah7b, Dnah9, Dnai3, Dnajb5, Dnajc4, Dnm1, Doc2b, Doc2g, Dock7, Dock8, Dok2, Dok5, Dok7, Dpep1, Dph1, Dppa1, Dpy19l4, Dram1, Drap1, Drc11l, Drc7, Drd3,
Drd4, Dsc1, Dsc2, Dsg3, Dtx2, Duox1, Dusp15, Dusp21, Dusp9, Dvl3, Dynlrb2, E030011O05Rik, E130118H10Rik, E130119H09Rik, E330013P04Rik, E330018M18Rik, E330032C10Rik, Ear10, Ear7, Ebf1, Ebf2, Ebf3, Ebp, Ecel1, Eda,
Eddm3b, Edem2, Edn1, Edn2, Edn3, Ednrb, Eef1a1, Efcab11, Efna1, Egfbp2, Egr2, Ehd2, Ehmt2, Eid3, Eif4e3, Elapor2, Elf4, Elf5, Elfn2, Elk4, Elovl2, Elovl4, Elovl7, Emc7, Enam,
Endou, Enho, Enkd1, Eno2, Eno3, Eno4, Enpep, Enpp4, Entpd1, Epb41l1, Epgn, Epha3, Ephb2, Ephb6, Ephx4, Epsti1, Eqtn, Erbb3, Erbin, Erc2, Ercc6, Erfe, Ern2, Esam, Esd,
Espn, Eva1b, Evi5l, Evx2, Exosc5, Exosc6, Ext2, Extl1, Extl3, Eya2, Ezh1, F11, F11r, F12, F13a1, F13b, F5, F7, F830010H11Rik, Fa2h, Faap100, Faap20, Fabp1, Fabp9, Faf2,
Fah, Fam131b, Fam135b, Fam13a, Fam180a, Fam186b, Fam234a, Fam24a, Fam3b, Fam53b, Fancd2os, Fancf, Fap, Farp2, Fat4, Fbp2, Fbxl15, Fbxl21, Fbxl8, Fbxo16, Fcer1a, Fcer1g, Fcgr1, Fcgr2b, Fcgr3,
Fcgr4, Fcho2, Fcrl1, Fcrl5, Fer1l4, Fermt1, Fez2, Fezf1, Ffar2, Fgd2, Fgf12, Fgf14, Fgf2, Fgf6, Fgl2, Fhit, Fhl3, Fhl4, Ficd, Flg, Flrt2, Flrt3, Fmc1, Fmn1, Fmod,
Fn3krp, Fndc1, Fndc9, Folr2, Fosb, Foxe3, Foxf1, Foxf2, Foxi2, Foxk1, Foxl2, Foxo3, Foxp3, Foxp4, Fras1, Frk, Frmd3, Frmpd3, Frzb, Fscn2, Fsip1, Fstl5, Ftmt, Fundc2, Fundc2b,
Fut1, Fv1, Fxyd1, Fxyd4, Fxyd5, Fxyd6, Fxyd7, Fyb1, Fyn, Fzd3, G630030J09Rik, Gab2, Gabpb2, Gabre, Gabrg3, Gabrp, Gabrq, Gabrr1, Gad1, Galnt13, Galnt15, Gan, Garem1, Gas2, Gata3os,
Gbe1, Gbgt1, Gbp4, Gbp8, Gbp9, Gc, Gcm1, Gdap1, Gdf7, Gdf9, Gdnf, Gdpd2, Gem, Gemin7, Gfi1, Gfra2, Ggt5, Gimap1, Gimap5, Gimap9, Gins2, Gja10, Gjb1, Gjb4, Gk,
Gkn1, Gkn3, Glb1l2, Glipr1, Glipr1l1, Glp2r, Glrb, Glt6d2, Gltd3, Glyat, Glyctk, Gm10825, Gm11346, Gm12854, Gm13219, Gm16223, Gm16485, Gm16499, Gm16707, Gm17014, Gm17529, Gm19303, Gm19408, Gm19522, Gm19665,
Gm20747, Gm20758, Gm2824, Gm28856, Gm29679, Gm3120, Gm3230, Gm3474, Gm3805, Gm4013, Gm4151, Gm4200, Gm4532, Gm5111, Gm5134, Gm5142, Gm5577, Gm5622, Gm5897, Gm6185, Gm6644, Gm6744, Gm6812, Gm7544, Gm7968,
Gm8179, Gm8630, Gm9, Gm9757, Gm9767, Gm9914, Gmip, Gnb1l, Gnb3, Gnb5, Gng8, Golt1a, Gp2, Gp5, Gp9, Gpat3, Gpc2, Gpc6, Gpd1, Gpihbp1, Gpld1, Gpr107, Gpr132, Gpr137c, Gpr141b,
Gpr146, Gpr155, Gpr157, Gpr171, Gpr173, Gpr183, Gpr20, Gpr35, Gpr37l1, Gpr65, Gpr83, Gpr88, Gprc6a, Gprin1, Gpx4, Gramd1c, Grap, Grap2, Greb1, Grid1, Grik1, Grk3, Grm2, Gsdma, Gsdma2,
Gsg1, Gsg1l, Gsta1, Gsto1, Gstt3, Gsx2, Gt(ROSA)26Sor, Gtf2a1, Gtf2a1l, Guca1a, Gucy1a1, Gucy2c, Gvin1, Gvin4, Gzmk, Gzmn, H1f6, H1f8, H1f9, H2-Aa, H2-M10.5, H2-T3, H2ax, H2az1, H2bc21,
Hand1, Hand2, Hao1, Hapln4, Havcr1, Havcr2, Hbb-b1, Hbb-bh1, Hbb-y, Hbq1a, Hc, Hcfc2, Hcls1, Hcn2, Hcst, Hdac11, Hdgfl1, Hdnr, Hectd2, Hectd3, Heph, Heyl, Hfe, Hgf, Hgfac,
Hhatl, Hhip, Hid1, Hif1an, Hip1, Hivep1, Hivep2, Hivep3, Hlf, Hmga2-ps1, Hmox2, Hmx2, Hnmt, Hnrnpc, Hormad1, Hoxa10, Hoxa11, Hoxa13, Hoxa2, Hoxa5, Hoxa6, Hoxa9, Hoxb1, Hoxb13, Hoxb3,
Hoxb5, Hoxb8, Hoxc10, Hoxc13, Hoxc8, Hoxd1, Hoxd13, Hoxd3, Hoxd4, Hoxd9, Hp, Hpca, Hpgd, Hpse, Hr, Hrct1, Hrh2, Hrh3, Hrh4, Hs1bp3, Hs3st3a1, Hsbp1l1, Hsd11b1, Hsd17b1, Hsd17b11,
Hspa12a, Hspa12b, Hspa1l, Hspb2, Hspb6, Htr1d, Htra3, Hyal3, Hydin, Hyi, Ica1l, Icam2, Icam4, Icos, Idh3b, Idi2, Idua, Ifi27l2b, Ifi44l, Ifi47, Ifit1bl1, Ifit2, Ifitm6, Ifna13, Ifnb1,
Ift140, Igf1, Igfals, Igfbp1, Igfbp2, Igfbp5, Igfn1, Igh-VJ558, Iglc3, Igsf5, Ikbke, Ikzf3, Il11ra1, Il13, Il15ra, Il16, Il17a, Il17f, Il17rc, Il17re, Il18, Il19, Il1a, Il1r2, Il1rap,
Il20ra, Il22ra1, Il25, Il36a, Il36b, Il36rn, Il4, Il4ra, Il6ra, Il9, Ildr2, Inhbe, Inmt, Ino80b, Inpp4b, Insc, Insrr, Ipo11, Iqce, Iqcf1, Iqcf5, Iqgap3, Irf2, Irf4, Irf5,
Irf7, Irx4, Isl2, Ism1, Isx, Itga10, Itga11, Itga3, Itga7, Itgax, Itgb2, Itgb2l, Itih3, Itih4, Itk, Itpkc, Itprid1, Itpripl2, Jagn1, Jazf1, Jchain, Jdp2, Jhy, Jmjd7, Josd2,
Jph1, Jsrp1, Kansl1l, Katnal2, Kazn, Kbtbd13, Kcna3, Kcnd1, Kcne5, Kcng2, Kcnh1, Kcnh3, Kcnh5, Kcnh8, Kcnip2, Kcnj16, Kcnj8, Kcnj9, Kcnk10, Kcnk3, Kcnk4, Kcnk5, Kcnk7, Kcnmb2, Kcnmb4os1,
Kcnn3, Kcnq1, Kcnq1ot1, Kcnq4, Kcns3, Kcnt1, Kcnt2, Kcnu1, Kcnv1, Kctd16, Kdm4b, Kdm5d, Kdr, Khk, Kif12, Kif16b, Kif26b, Kifc3, Kir3dl2, Kirrel3, Kitl, Kl, Klb, Klf1, Klf17,
Klhdc3, Klhdc8a, Klhl1, Klhl30, Klhl40, Klhl6, Klk10, Klk15, Klk1b24, Klk1b3, Klk1b8, Klk4, Klk7, Klra12, Klra16, Klra22, Klrc1, Klrc3, Klre1, Klrk1, Kng1, Kptn, Kremen1, Krt15, Krt17,
Krt23, Krt27, Krt34, Krt5, Krt6a, Krt6b, Krt80, Krt82, Krt85, Krtap1-5, Krtap13-20, Krtap13-22, Krtap14, Krtap15-1, Krtap2-4, Krtap3-3, Krtap4-13, Krtap4-6, Krtap5-2, Krtap6-3, Krtap6-7, Krtap8-1, Kynu, L1cam, L3mbtl4,
Lacc1, Lag3, Lair1, Lama2, Lamb3, Lancl1, Lao1, Lasp1, Lat2, Lats2, Layn, Lbp, Lbr, Lbx2, Lce1i, Lce1l, Lcn2, Lcn8, Lcp1, Lcp2, Ldb3, Ldhal6b, Ldhc, Ldhd, Ldlr,
Ldlrad4, Leap2, Lect2, Lefty1, Lemd2, Leng8, Lepr, Letm2, Lfng, Lgals4, Lgals6, Lgr5, Lhfpl5, Lhx2, Lhx5, Lhx9, Lilrb4a, Lims2, Lin7b, Lingo2, Lipc, Lipe, Lipf, Lipk, Lipn,
Lix1, Llgl2, Lmbrd1, Lmx1b, LOC100048770, LOC100505027, LOC435333, LOC552906, LOC676708, Loxl4, Lpar3, Lpcat2, Lpxn, Lrfn4, Lrmda, Lrp6, Lrp8, Lrrc17, Lrrc18, Lrrc25, Lrrc4, Lrrc51, Lrrc72, Lrrc75b, Lrrc8e,
Lrriq1, Lrrn1, Lrsam1, Lrtm2, Lsm3, Lta, Ltb4r1, Ltf, Lum, Ly6d, Ly6f, Ly6g5c, Ly6h, Ly6i, Ly86, Lyl1, Lynx1, Lypd2, Lypd3, Lyst, Lyzl4, Mab21l3, Macc1, Macf1, Magea13,
Mageb1, Magee1, Magix, Maip1, Majin, Mall, Mamdc2, Maml2, Mansc1, Maob, Map1lc3a, Map3k10, Map3k8, Marchf1, Marco, Marveld1, Masp2, Mat1a, Matcap2, Matk, Mb, Mbd3l1, Mbnl3, Mc4r, Mc5r,
Mcat, Mccc2, Mcf2, Mcf2l, Mcoln2, Mcpt2, Mctp1, Mcub, Mdh1b, Mdm4, Mea1, Mecom, Mef2c, Mef2d, Megf10, Meox1, Meox2, Mep1b, Mertk, Met, Mettl22, Mfap5, Mfge8, Mgam, Mgat5,
Mgst3, Mhrt, Mical2, Micall1, Micu2, Micu3, Miga2, Mindy4, Mir100hg, Mir124-2hg, Mir124a-1hg, Mir9-2hg, Mir9-3hg, Mir99ahg, Mirt1, Mitf, Mknk2, Mkrn3, Mlana, Mmp12, Mmp13, Mmp15, Mmp16, Mmp21, Mmp23,
Mnx1, Mob3b, Morn5, Mpeg1, Mphosph9, Mpzl3, Mr1, Mrc1, Mrgpra3, Mrgpra4, Mrgprf, Mrln, Mroh7, Mrpl14, Mrpl38, Mrpl54, Mrpl57, Mrps34, Mrps7, Mrrf, Mrtfb, Ms4a1, Ms4a20, Ms4a3, Ms4a4b,
Ms4a4d, Ms4a7, Ms4a8a, Msantd1, Msantd5f1, Msh5, Msr1, Mss51, Mtag2, Mtarc1, Mtch1, Mterf4, Mtnr1b, Mttp, Muc1, Muc20, Muc5ac, Muc5b, Mug2, Mul1, Mup4, Mvb12a, Mx2, Mxd3, Mxi1,
Mxra7, Mybl1, Mybph, Mycbpap, Mycs, Myct1, Myh1, Myh11, Myh8, Myl1, Myo15a, Myo15b, Myo16, Myo5c, Myo9a, Myocd, Myot, Myoz1, Myrf, Mzb1, N4bp2l1, Naa38, Naga, Naip1, Naip2,
Nanos3, Napb, Napsa, Nat2, Nat8, Nat9, Naxe, Nbeal2, Ncf1, Ncf2, Ncf4, Ncmap, Ncs1, Ndufa7, Ndufv2, Ndufv3, Neb, Nek5, Nenf, Neto1, Neto2, Neu2, Neurl3, Neurog3, Nfam1,
Nfatc1, Nfatc2, Nfkbil1, Ngef, Ngf, Nherf4, Nhlh1, Niban2, Niban3, Nim1k, Ninj1, Nipal2, Nipal3, Nipal4, Nipsnap2, Nkain2, Nkain3, Nkain4, Nkg7, Nkpd1, Nkx1-2, Nkx2-5, Nkx2-6, Nkx2-9, Nlrp14,
Nlrp4c, Nlrp4e, Nlrp5, Nlrx1, Nmu, Nnat, Nod2, Nodal, Nol4, Nol7, Nos2, Nos3, Npb, Nphp3, Npm2, Npr3, Npsr1, Npy2r, Nr1d1, Nr1i3, Nr2f6, Nradd, Nrip2, Nrk, Nrxn1
